Organism: Homo sapiens
Source: LncRNA2Target, expression changes after lncRNA knockdown or overexpression

Genes that go up (1):
- PHF21B (PHD finger protein 21B)

Experiment: TYKRIL experiment 197
